# CPC019 A549 24H-BRD-K60093216-10.0

Organism: Homo sapiens
Source: Enrichr library LINCS L1000 Chem Pert
Set type: genes differentially expressed after treatment with a drug or compound
Resource: https://clue.io/

Up-regulated or higher (69):
- ABR (ABR activator of RhoGEF and GTPase)
- ADAM17 (ADAM metallopeptidase domain 17)
- AGL (amylo-alpha-1,6-glucosidase and 4-alpha-glucanotransferase)
- AGPAT1 (1-acylglycerol-3-phosphate O-acyltransferase 1)
- AKAP13 (A-kinase anchoring protein 13)
- AOX1 (aldehyde oxidase 1)
- APMAP (adipocyte plasma membrane associated protein)
- APOA1 (apolipoprotein A1)
- ARHGAP11A (Rho GTPase activating protein 11A)
- ATP2B1 (ATPase plasma membrane Ca2+ transporting 1)
- AZGP1 (alpha-2-glycoprotein 1, zinc-binding)
- B9D2 (B9 domain containing 2)
- BACE2 (beta-secretase 2)
- BMAL1 (basic helix-loop-helix ARNT like 1)
- BTF3P11 (basic transcription factor 3 pseudogene 11)
- CACNB2 (calcium voltage-gated channel auxiliary subunit beta 2)
- CASKIN2 (CASK interacting protein 2)
- CBFA2T2 (CBFA2/RUNX1 partner transcriptional co-repressor 2)
- CDC14B (cell division cycle 14B)
- CDH3 (cadherin 3)
- CEND1 (cell cycle exit and neuronal differentiation 1)
- CHAC1 (ChaC glutathione specific gamma-glutamylcyclotransferase 1)
- CHRDL1 (chordin like 1)
- CLDN18 (claudin 18)
- COPS7B (COP9 signalosome subunit 7B)
- COPS8 (COP9 signalosome subunit 8)
- COPZ2 (coat protein complex I subunit zeta 2)
- CRCT1 (cysteine rich C-terminal 1)
- CREBBP (CREB binding lysine acetyltransferase)
- CTSE (cathepsin E)
- DDX27 (DEAD-box helicase 27)
- DTL (denticleless E3 ubiquitin protein ligase adapter)
- DUSP3 (dual specificity phosphatase 3)
- DVL1 (dishevelled segment polarity protein 1)
- EFCAB11 (EF-hand calcium binding domain 11)
- ENPP1 (ectonucleotide pyrophosphatase/phosphodiesterase 1)
- EPAS1 (endothelial PAS domain protein 1)
- EPHA3 (EPH receptor A3)
- ERAL1 (Era like 12S mitochondrial rRNA chaperone 1)
- FAM149B1 (family with sequence similarity 149 member B1)
- FERMT2 (FERM domain containing kindlin 2)
- FRZB (frizzled related protein)
- FSHB (follicle stimulating hormone subunit beta)
- GAR1 (GAR1 ribonucleoprotein)
- GNB5 (G protein subunit beta 5)
- HLA-DRA (major histocompatibility complex, class II, DR alpha)
- INPP1 (inositol polyphosphate-1-phosphatase)
- IQGAP1 (IQ motif containing GTPase activating protein 1)
- IRF1 (interferon regulatory factor 1)
- KCND3 (potassium voltage-gated channel subfamily D member 3)
- KCNK5 (potassium two pore domain channel subfamily K member 5)
- LHCGR (luteinizing hormone/choriogonadotropin receptor)
- LMX1B (LIM homeobox transcription factor 1 beta)
- MICALL1 (MICAL like 1)
- MLEC (malectin)
- MRPS16 (mitochondrial ribosomal protein S16)
- MTMR1 (myotubularin related protein 1)
- NOTCH1 (notch receptor 1)
- NPY (neuropeptide Y)
- NR0B1 (nuclear receptor subfamily 0 group B member 1)
- NR0B2 (nuclear receptor subfamily 0 group B member 2)
- NR2F6 (nuclear receptor subfamily 2 group F member 6)
- NR4A3 (nuclear receptor subfamily 4 group A member 3)
- PHKA1 (phosphorylase kinase regulatory subunit alpha 1)
- PIN1 (peptidylprolyl cis/trans isomerase, NIMA-interacting 1)
- PRPF4 (pre-mRNA splicing tri-snRNP complex factor PRPF4)
- PSMB5 (proteasome 20S subunit beta 5)
- STMN1 (stathmin 1)
- TBC1D1 (TBC1 domain family member 1)

Down-regulated or lower (39):
- ERG (ETS transcription factor ERG)
- CHD7 (chromodomain helicase DNA binding protein 7)
- CRIPT (CXXC repeat containing interactor of PDZ3 domain)
- AAGAB (alpha and gamma adaptin binding protein)
- ADCY2 (adenylate cyclase 2)
- REX1BD (required for excision 1-B domain containing)
- ABHD5 (abhydrolase domain containing 5, lysophosphatidic acid acyltransferase)
- AURKA (aurora kinase A)
- ASAP3 (ArfGAP with SH3 domain, ankyrin repeat and PH domain 3)
- FSD1 (fibronectin type III and SPRY domain containing 1)
- DNAJC9 (DnaJ heat shock protein family (Hsp40) member C9)
- NTRK2 (neurotrophic receptor tyrosine kinase 2)
- ANGPT2 (angiopoietin 2)
- USP6NL (USP6 N-terminal like)
- FXR1 (FMR1 autosomal homolog 1)
- FBLN1 (fibulin 1)
- ZNF862 (zinc finger protein 862)
- APBB2 (amyloid beta precursor protein binding family B member 2)
- ANXA11 (annexin A11)
- ZNF91 (zinc finger protein 91)
- GDI2 (GDP dissociation inhibitor 2)
- DDX49 (DEAD-box helicase 49)
- BLK (BLK proto-oncogene, Src family tyrosine kinase)
- IFNA2 (interferon alpha 2)
- GABRA4 (gamma-aminobutyric acid type A receptor subunit alpha4)
- GREM1 (gremlin 1, DAN family BMP antagonist)
- RPP38 (ribonuclease P/MRP subunit p38)
- CAPN3 (calpain 3)
- DSC3 (desmocollin 3)
- GOLGB1 (golgin B1)
- EAF2 (ELL associated factor 2)
- AP3S2 (adaptor related protein complex 3 subunit sigma 2)
- ADGRE5 (adhesion G protein-coupled receptor E5)
- NPC1 (NPC intracellular cholesterol transporter 1)
- VPS26C (VPS26 endosomal protein sorting factor C)
- LINC00574 (long independently transcribed non-coding RNA 574)
- ANKRD36BP2 (ankyrin repeat domain 36B pseudogene 2)
- HTATSF1 (HIV-1 Tat specific factor 1)
- RHOV (ras homolog family member V)
